# Up-regulated Genes In Blood From The 40 Wk MJD84.2 Mice GSE108069

Organism: Mus musculus
Source: Enrichr library HDSigDB Mouse 2021
Set type: gene signatures collected for Huntington's disease research
Resource: https://www.hdinhd.org/

Genes (10):
Asap2, Eml1, Hdgf, Hipk1, Lrrc8c, Nefh, Nprl3, Pkp4, Ptpa, Star

Study: GSE108069
